Silenced gene: FBXL19
Species: Homo sapiens
Database: CM4AI KOLF21J CRISPRi Gene Perturbation Atlas, Harmonizome

Up-regulated genes (198):
PRKAB1, AQP10, DLX3, SPMIP5, PCDHGB4, SLC5A2, BRINP3, MYOM1, C11orf97, GARIN1A, NCR3LG1, SLC22A13, OTC, MCM8, PMFBP1, FBXL17, MMP3, DMC1, TAS2R3, CHRNA1, PDLIM5, SPINK7, LYPD5, DUSP10, CXCL2,
KCNT1, UTP6, ATP2B3, TGFA, C5orf46, H3C3, PTCRA, ID4, CMTM5, RAB41, CEACAM8, YPEL5, ASB15, ANKRD61, SLC22A25, TRIM65, UPK3B, CRYBB1, ORM2, CRYBB2, OR13C4, SPATA22, HNF1B, ZXDB, DMTF1,
RTN4RL1, GASK1A, CYP24A1, AVPR1A, VPS50, USP13, FAM221B, NDUFB5, PRPH, EFCAB12, MRPL10, THEMIS, GOLM1, CD300LF, C8orf90, TLR6, ADAT3, CEACAM6, STARD13, PCDHGA2, CCDC166, ADH1A, MOB3C, ACOX2, CLEC19A,
DCLRE1B, LY6L, EPO, PGA5, CLEC18B, PENK, ATP13A1, NWD2, TIFAB, HAPLN2, IL5RA, MISP3, OR56A3, GJA3, ABCA13, PHF24, PHF14, SAA4, ABCC12, EMX2, TSKS, CHST8, KIF26B, TBC1D28, TMC8,
KCNA3, UCP1, ADAMTS20, DISP2, ZNF703, SCNN1G, PIAS4, PITX3, SDR16C5, HEXA, DIPK2B, NSMCE1, SCAF1, CD96, CXCR6, FOXP3, ALX4, MOBP, CTSF, KLF2, CMPK2, MORN5, EPCIP, TRPV3, MRAP,
CCDC78, MNX1, MISP, XAF1, TMEM139, PIK3C2B, MFAP4, GABRG1, PLCXD3, FZD7, APOD, LRRC74A, RAB6B, GMCL2, ATP8B3, VEGFB, KLF1, TMPRSS15, GIMAP7, FGF9, FETUB, TBC1D10C, SELENOK, ELK3, CCNI2,
NBPF8, ZDHHC7, ANP32A, SLC26A1, PPP1R9B, CCL25, DTYMK, CAPS, CHMP4B, ZNF85, DES, SOX18, LY6K, SERF2, PEX11G, SP100, CLDN24, NT5DC4, ACTR3C, TIMM17A, GOLGA7B, LILRB3, ISL2, GPR83, ASB7,
MYZAP, HDC, ABCA4, OR4E2, INPP5K, GABRR2, SACK1C, RUNX3, IGFBP3, DLX2, TMEM235, ZNF287, CLDN14, NRROS, HMGA1, SCN2B, YY2, GPR156, COPZ2, CABCOCO1, CPLX3, GLYAT, AIPL1
